Organism: Homo sapiens
Source: Enrichr library LINCS L1000 Chem Pert
Set type: genes differentially expressed after treatment with a drug or compound
Resource: https://clue.io/

Up-regulated or higher (138):
AASS, ADAMTS7, ADCYAP1, ADH5, AKAP8L, AKR1B1, ANXA4, APOE, APOOL, APPBP2, ARHGEF6, ARID1A, ATG9A, ATP1A1, ATP5F1D, ATP5MJ, ATXN10, BAP1, BEX4, BRD3OS, BSPRY, BTD, C11orf71, C5, CACNA1B,
CACNA1D, CALM3, CALU, CBX3, CCDC59, CCHCR1, CCKBR, CCL25, CD44, CDK10, CENPC, CEP104, CFH, CMAS, CNTN1, COPZ2, CREB3L1, DCAF11, DDX28, DICER1, DPM2, DYNC1LI1, DYNC1LI2, EDEM3, EML3,
ERG, ESR1, FOXC2, GAPDH, GOLGA1, GPR107, HEBP1, HIGD1B, HIGD2A, HLF, HLTF, HNF4G, HNRNPAB, HOMER2, HSP90B1, HSPH1, IGHM, IQCH, KCNK1, KLHL26, KRT19P2, LAMB4, LAP3, LOX, MAP2K2,
MAP3K7, MARCKS, MARS1, MEIS3P1, MIS18A, MPIG6B, MT1G, MTMR7, NBR1, NCR3, NOX4, NOX5, NPAS1, NPEPL1, NPTN, NQO2, NREP, NRXN2, OXA1L, PAGR1, PAK2, PHGDH, PHKB, PKLR, PKP3,
PLSCR2, PLXDC1, PMEPA1, PNLIPRP2, PODXL, POLD4, PPIB, PPP1R14B, PRC1, PRCP, PRX, PTK2B, PTMA, REEP4, REG1CP, RER1, RFPL2, RFX1, RITA1, RNGTT, RPA1, RREB1, SERPINB13, SLC22A1, SLC29A1,
SOX11, SPACA9, SPPL2B, TAF4, TCP10L3, TM4SF1, TMEM97, TSKU, UBQLN2, WNT7A, WSB2, ZFAND5, ZNF586

Down-regulated or lower (171):
OXCT1, ERG, DIRAS3, ARF1, ASMT, CPNE6, ADAM5, RPS6KA1, GRB10, GPRASP3, CACNB1, CSTF1, PIK3C2B, TXNL4B, CD47, AURKA, FXYD6, HCN2, CD80, CD209, DHRS7B, BLCAP, PRKACA, NUP133, GPR161,
DDR1, FERMT2, FXR1, MIF, ADRB2, ZSCAN12, ANK2, DEGS1, HFE, EVA1B, CLDN18, ADO, ADAM20, CHN2, FOXG1, ZNF783, ELK1, ADM, BMP7, FER, ABHD6, CASP10, FYN, ZZEF1, ASAP3,
ACTB, ACRV1, DOK1, PGGHG, FBXO11, KIF14, CD86, LSR, TMCO1, PCM1, PSME2, HECTD3, AKR1C1, AKT3, HDGFL3, ARHGAP25, HK1, BABAM2, GNA14, CTAG2, EIF1, ZNHIT2, ART3, GABRR2, BCAR3,
MISP, CD7, NRAS, TACC2, NR1H2, CCDC92, CHL1, ZYX, EPRS1, BNIP3L, AMACR, CHRNG, BCAT1, CHIC2, PSMG1, CLPP, ADAR, LINC01565, ARMH3, RUVBL1, CETN3, EIF2B3, LYRM1, HLA-DMA, ACSBG1,
AASDHPPT, CA14, CDX1, ABCA6, DOK2, HESX1, EFNA4, ATXN7L1, IGFALS, CCL18, MYL9, CEP97, ANXA2P3, GMIP, CES3, STAT5B, JMJD6, ZNF79, FIS1, CD4, PTK2, ADK, CIB2, COL4A3, CD33,
ASB1, EPB41L1, GFI1B, DNAH3, ZSCAN16, TPD52L2, DHX9, HAND2, CCL5, ALX3, CDKN1A, OGFOD3, ARHGAP15, BLK, FOXD2, ELF4, GRK3, CALD1, ZC2HC1C, RXYLT1, DCK, CTTN, MTCL1, GRM4, ARHGAP35,
DMPK, KIAA0753, ATP5MJ, CCN2, ZNHIT6, TRIM2, FAM149B1, MSH6, COPB2, CNOT7, C2CD2, DUSP3, ASS1, ZNHIT3, ZNF787, ALG12, B4GALT1, ARPP19, BHLHE40, PAICS, ALDH6A1

Gene set: CPC001 PC3 24H-z-leu3-vs-10.0
